CPC006 SNGM 6H-BRD-K57080016-80.0
Homo sapiens, Enrichr library LINCS L1000 Chem Pert

Set type: genes differentially expressed after treatment with a drug or compound
Resource: https://clue.io/

Up-regulated or higher (56):
- ATP6V0E1 (ATPase H+ transporting V0 subunit e1)
- CLN3 (CLN3 lysosomal/endosomal transmembrane protein, battenin)
- LMF2 (lipase maturation factor 2)
- CCNL2 (cyclin L2)
- IQGAP1 (IQ motif containing GTPase activating protein 1)
- CIB2 (calcium and integrin binding family member 2)
- ACKR4 (atypical chemokine receptor 4)
- ELOC (elongin C)
- CDKN2D (cyclin dependent kinase inhibitor 2D)
- RFX1 (regulatory factor X1)
- SLC27A3 (solute carrier family 27 member 3)
- CD93 (CD93 molecule)
- CYP2W1 (cytochrome P450 family 2 subfamily W member 1)
- SLC29A1 (solute carrier family 29 member 1 (Augustine blood group))
- SPAG7 (sperm associated antigen 7)
- ESR1 (estrogen receptor 1)
- NR3C1 (nuclear receptor subfamily 3 group C member 1)
- PROS1 (protein S)
- PODXL (podocalyxin like)
- RHOV (ras homolog family member V)
- EDEM2 (ER degradation enhancing alpha-mannosidase like protein 2)
- PLXNA1 (plexin A1)
- GRK6 (G protein-coupled receptor kinase 6)
- COX5A (cytochrome c oxidase subunit 5A)
- PLXDC1 (plexin domain containing 1)
- CASKIN2 (CASK interacting protein 2)
- CROCCP3 (CROCC pseudogene 3)
- NR2C2 (nuclear receptor subfamily 2 group C member 2)
- KBTBD11 (kelch repeat and BTB domain containing 11)
- EMC8 (ER membrane protein complex subunit 8)
- ATP8B2 (ATPase phospholipid transporting 8B2)
- PODNL1 (podocan like 1)
- TP53BP1 (tumor protein p53 binding protein 1)
- NR2E1 (nuclear receptor subfamily 2 group E member 1)
- H3C11 (H3 clustered histone 11)
- CD7 (CD7 molecule)
- FOXO4 (forkhead box O4)
- GLRX (glutaredoxin)
- EIF4G3 (eukaryotic translation initiation factor 4 gamma 3)
- SLC38A7 (solute carrier family 38 member 7)
- DDX60 (DExD/H-box helicase 60)
- FZD2 (frizzled class receptor 2)
- AKT1 (AKT serine/threonine kinase 1)
- SLC38A6 (solute carrier family 38 member 6)
- CYP2E1 (cytochrome P450 family 2 subfamily E member 1)
- GCAT (glycine C-acetyltransferase)
- PLXNB2 (plexin B2)
- EDA2R (ectodysplasin A2 receptor)
- AGXT (alanine--glyoxylate aminotransferase)
- DCAF11 (DDB1 and CUL4 associated factor 11)
- TSPAN6 (tetraspanin 6)
- ABCC3 (ATP binding cassette subfamily C member 3)
- COL11A1 (collagen type XI alpha 1 chain)
- IDH2 (isocitrate dehydrogenase (NADP(+)) 2)
- PTK2B (protein tyrosine kinase 2 beta)
- PLP1 (proteolipid protein 1)

Down-regulated or lower (83):
AKR1B1, ARHGAP25, ALDH3B1, KNG1, CCR9, HDAC6, ARMC9, DRAM1, SOS2, TPI1, SHTN1, DNAJC6, RUVBL1, FAM149B1, ELAVL2, CAPRIN1, SH3BP5, AIF1, BBIP1, HLA-DMA, DLEC1, PRKACA, EHMT1, GTF3C2, NRF1,
BMP3, APOOL, BCR, ZNF646, CDC14A, PAIP1, NPRL3, CA4, AQP1, FOXA2, HAVCR1, AREG, CLDN7, DLGAP1, CHD8, SLC37A4, APBB2, JPT2, SNX13, GPD2, ARL4A, ARHGEF4, DERA, ST6GAL1, CEP290,
GATA3, HCN2, SMNDC1, STXBP1, CSRP2, LINC00652, CEP131, THAP9, CHI3L1, LINC01565, RELB, CCND3, ADAMTS7, TRPV6, URI1, CYP2A7, HGFAC, FAM13A, PTGDR, CHMP6, PRPF18, MVB12B, CALU, DBP, ALX3,
CCL5, CALCRL, CARMIL1, CPSF7, CDC40, DTNA, ABCA4, ENC1
